Silenced gene: SAMD4A
Species: Homo sapiens
Database: CM4AI KOLF21J CRISPRi Gene Perturbation Atlas, Harmonizome

Up-regulated genes (258):
PDCL2 FAM161B SLC6A7 BRWD3 GTF2A1L MTCH2 MYOT EPB41L5 CACNA1S ACOT12 LRRC46 COG8 TEX12 TMEM255A MIOX C20orf204 ADGRD1 PIERCE2 R3HDML PLA2G2C GPR171 PRKN LOC124903317 IQUB BARX2
OXER1 CDC50A CALCA REG4 TAGAP IL21R GATA3 ZC3H11D FKBP11 ZC2HC1B PCDHAC2 OR2AJ1 CXCL16 CALHM1 FCRL5 PRDM13 RRM2 MAS1 MEIKIN C7orf78 EMCN ZNF737 MUCL3 CYTL1 MYOCOS
APOF XPNPEP2 CYP4A22 ELF4 MRGBP C2CD5 H3-7 EHF SCARB2 TNMD TMEM235 CETP H3C3 FGF13 HEPHL1 TTC6 UNC13C SYTL4 LY6G6F GOLGA6C SP5 MB LY6H SULT1B1 ASPA
PROKR1 GPRC5D ZNF81 CDH19 GYPB SYP NFILZ TRPM5 KIAA0930 CELA3B MORC1 KIF1B PPIAL4H CFHR1 GNL1 PHLDB2 LGALS14 CFAP206 EIF2B4 PTH2 SORT1 SERPINB8 PANX2 GSG1 OR7D2
HLA-DQA2 TST CHRDL2 C1GALT1C1L MYOM3 IL10RA MLN PAQR5 CPLX3 FAM199X OASL SLC27A1 ZNF785 SGPP2 HLA-DPA1 ATP1A4 DNAAF1 ZNF20 HS6ST3 OR1L8 FAM209A PLAGL1 HK3 CSK PNLIPRP1
C1orf162 IL11RA SLC9A3 MIER3 C1QTNF9B CLUH HSD11B1 MYO15B NLRP6 SV2B RFX6 BIRC3 FGF7 AQP2 UGGT2 CHI3L2 GPR20 ARMS2 SLC2A13 C11orf86 AQP10 DPEP2NB OCSTAMP GABRA1 CACNG3
PLGLB1 ARMCX6 ANXA2R MEIG1 BRDT SLC13A5 LAMP5 C10orf53 MTMR10 NHLRC4 CAMKMT RNF38 DIP2B MUC17 FABP9 CCR3 IGFL2 MED24 SETD4 ELAVL4 CD244 EPO TRIM25 SLCO1B3 ALPK2
QRFP DDX43 MERTK PASD1 CD44 FGFBP2 CD3G SLC38A3 COL11A2 CCDC83 SCAPER OSCP1 OXT RUFY4 ULBP1 NPC1 PTPRH BAHCC1 HPF1 KYNU AIFM3 NPNT FOXK1 PPY HMGCLL1
ZFP57 CCL5 NMD3 FAM177B VSX1 RANBP3L NRG2 PRAF2 IL17B PTGER4 MMP3 KIAA0232 TMEM276-ZFTRAF1 OR1R1 RASAL3 MS4A12 CA6 CRKL PRR35 PLEKHD1 SLC25A31 PTH CIBAR2 LPCAT4 ELF2
FAM81B GBA3 MARS1 SLC28A2 APOBEC3A VMO1 ARR3 CITED1 BPIFC DCP2 XAGE3 PCDHGB2 C8orf89 GHRH UNC45A ASAP1 HCRT F13A1 PRNP HERC5 BEGAIN IL31RA C22orf31 TMEM132D ITGAM
GPR78 SLC22A11 ECM1 KLF9 TAMM41 KCTD4 AOC1 KRT80
